# MPI-0479605-HCL

Organism: Homo sapiens
Source: Harmonizome dataset DeepCoverMOA Drug Mechanisms of Action
Set type: drug perturbation
Association: gene-small molecule associations by differential expression of gene following small molecule perturbation
Measurement: protein expression by mass spectrometry

High expression (99):
- SBSN (suprabasin)
- AZGP1 (alpha-2-glycoprotein 1, zinc-binding)
- CDKN1A (cyclin dependent kinase inhibitor 1A)
- TP53 (tumor protein p53)
- CYP1A1 (cytochrome P450 family 1 subfamily A member 1)
- PIP (prolactin induced protein)
- MDM2 (MDM2 proto-oncogene)
- ABHD4 (abhydrolase domain containing 4, N-acyl phospholipase B)
- S100A2 (S100 calcium binding protein A2)
- NR4A2 (nuclear receptor subfamily 4 group A member 2)
- GDF15 (growth differentiation factor 15)
- PDCD4 (programmed cell death 4)
- CDKN1B (cyclin dependent kinase inhibitor 1B)
- FAS (Fas cell surface death receptor)
- ABCA2 (ATP binding cassette subfamily A member 2)
- TP53I3 (tumor protein p53 inducible protein 3)
- SGSH (N-sulfoglucosamine sulfohydrolase)
- TCP11L1 (t-complex 11 like 1)
- PCBD1 (pterin-4 alpha-carbinolamine dehydratase 1)
- SH2B2 (SH2B adaptor protein 2)
- DAP (death associated protein)
- ACY1 (aminoacylase 1)
- LRP10 (LDL receptor related protein 10)
- SS18 (SS18 subunit of BAF chromatin remodeling complex)
- ABHD2 (abhydrolase domain containing 2, acylglycerol lipase)
- SDHAF4 (succinate dehydrogenase complex assembly factor 4)
- GID8 (GID complex subunit 8 homolog)
- CLGN (calmegin)
- CCND1 (cyclin D1)
- SERPINE1 (serpin family E member 1)
- TACSTD2 (tumor associated calcium signal transducer 2)
- OASL (2'-5'-oligoadenylate synthetase like)
- ICOSLG (inducible T cell costimulator ligand)
- HERPUD1 (homocysteine inducible ER protein with ubiquitin like domain 1)
- POLR2J (RNA polymerase II subunit J)
- NOL3 (nucleolar protein 3)
- NUCB1 (nucleobindin 1)
- ADIRF (adipogenesis regulatory factor)
- DENND5A (DENN domain containing 5A)
- LGALS3 (galectin 3)
- FAM135A (family with sequence similarity 135 member A)
- MXRA7 (matrix remodeling associated 7)
- NEU1 (neuraminidase 1)
- FBXL8 (F-box and leucine rich repeat protein 8)
- IRF2 (interferon regulatory factor 2)
- SLC43A2 (solute carrier family 43 member 2)
- DBI (diazepam binding inhibitor, acyl-CoA binding protein)
- TNFRSF10B (TNF receptor superfamily member 10b)
- RRM2B (ribonucleotide reductase regulatory TP53 inducible subunit M2B)
- HINT3 (histidine triad nucleotide binding protein 3)
- IGFN1 (immunoglobulin like and fibronectin type III domain containing 1)
- BLOC1S2 (biogenesis of lysosomal organelles complex 1 subunit 2)
- CDK10 (cyclin dependent kinase 10)
- CDK18 (cyclin dependent kinase 18)
- MYCBP (MYC binding protein)
- NUCB2 (nucleobindin 2)
- PCBD2 (pterin-4 alpha-carbinolamine dehydratase 2)
- TIMM13 (translocase of inner mitochondrial membrane 13)
- WASHC3 (WASH complex subunit 3)
- F5 (coagulation factor V)
- FDXR (ferredoxin reductase)
- BANF1 (barrier to autointegration nuclear assembly factor 1)
- SYTL1 (synaptotagmin like 1)
- AREG (amphiregulin)
- PCDH1 (protocadherin 1)
- DESI2 (desumoylating isopeptidase 2)
- FSTL1 (follistatin like 1)
- ARG2 (arginase 2)
- PSAP (prosaposin)
- RNASET2 (ribonuclease T2)
- ZNF776 (zinc finger protein 776)
- TNFRSF6B (TNF receptor superfamily member 6b)
- CLCN3 (Cl-/H+ antiporter 3)
- PUS10 (pseudouridine synthase 10)
- MT1L (metallothionein 1L (pseudogene))
- COQ8A (coenzyme Q8A)
- PFDN1 (prefoldin subunit 1)
- PFDN5 (prefoldin subunit 5)
- SCAP (SREBF chaperone)
- EVPL (envoplakin)
- ERH (ERH mRNA splicing and mitosis factor)
- CYBA (cytochrome b-245 alpha chain)
- GLDC (glycine decarboxylase)
- ZNF888 (zinc finger protein 888)
- SOCS2 (suppressor of cytokine signaling 2)
- GM2A (ganglioside GM2 activator)
- TMOD2 (tropomodulin 2)
- TANK (TRAF family member associated NFKB activator)
- MTHFR (methylenetetrahydrofolate reductase)
- NDFIP1 (Nedd4 family interacting protein 1)
- PLAU (plasminogen activator, urokinase)
- CCN2 (cellular communication network factor 2)
- MPV17L2 (MPV17 mitochondrial inner membrane protein like 2)
- ALG10B (ALG10 alpha-1,2-glucosyltransferase B)
- TFPI (tissue factor pathway inhibitor)
- RBMXL2 (RBMX like 2)
- UQCC6 (ubiquinol-cytochrome c reductase complex assembly factor 6)
- MED31 (mediator complex subunit 31)
- BMERB1 (bMERB domain containing 1)

Low expression (99):
OSBPL7 KMT2B COL17A1 SPRTN DAAM1 VIM KLHL18 METTL22 TSNARE1 UBE3D E2F2 CCDC14 EFCAB14 IQCB1 PSIP1 WSB2 CPD MITD1 NFE2L3 TMPO ELOF1 FGFR1 ELAPOR2 MRPL35 ZBTB39
ZDHHC6 NEIL3 GAS6 SLC19A2 PSRC1 SEPTIN5 CDT1 CASP2 SEMA6B G2E3 ZNF827 GINM1 LYSMD2 PRDM4 PML PRG4 DMD CCNB2 NAGS ZNF749 ZNF746 PTTG1 CDC6 SUV39H1 MZT2A
DIRAS1 SAPCD2 CDKN3 ARHGEF39 PLEKHA7 GABPB2 CERK CUTA FBXO42 ZNF28 CDCA7 ATAD5 PLK1 SKA2 ANKRD44 FLYWCH1 PCLAF CDC37 TSPAN31 AURKB CDC25C ELF4 KDELR3 FIRRM HMGCS1
ATMIN SLC7A6 DOP1A TRIM38 LRRC45 TYRO3 SLC25A26 CIC TMEM161B CDC25B BMPR1B RADX RPL37 NAA40 AXL SOX12 SLC38A5 DEPDC1 PHLPP2 KIF20B HMBOX1 TTK RHOBTB3 BRCA1

Link: https://pubchem.ncbi.nlm.nih.gov/compound/46909588
